Set: Ba F3 Human Calr GSE62822 1
Species: Mus musculus
Database: Enrichr library RNAseq Automatic GEO Signatures Mouse
Study: GSE62822
Set type: genes differentially expressed between conditions of a GEO RNA-seq study

Up-regulated or higher (250):
Arhgap28, Serinc3, Cnn2, Trio, Srf, Sla, Rbpms, Gzmb, Adgre1, Gabbr1, Fbxw4, Ptpn6, Eml5, Pglyrp1, Mknk2, Hk3, Hspa13, Fat2, Mdfic, Stab1, Gadd45a, Slc39a7, Adam8, Kifap3, Casp1,
Myl12b, Ankrd12, Neu1, H2-K1, Tec, Fam107b, Inpp4b, Rgcc, Pfkl, Tbc1d5, Plch1, Jup, Myb, Ivns1abp, Jak1, Serpini1, Gng12, Rgs18, Psen2, Zc3hav1l, Ccr1, Irak3, Usp11, Pim2, St6gal1,
Rbm47, Rpl7l1, Tcf25, Cebpe, Rgs11, D16Ertd472e, Ramp1, Paqr8, St8sia4, Treml2, Lrp12, Pcyox1l, Trbv13-2, Kcnq3, Tbxas1, Snd1, Tespa1, Mboat7, Csgalnact1, Tap1, Rab44, Ikzf2, 1700123O20Rik, Hspa5, Uap1,
Selenos, Csf2rb2, Psmb8, Mgst2, Trdc, Gpr141, Plpp5, Gypc, Tap2, Serpina3g, Pik3cd, Eaf1, BC037034, Tmem167, Emilin2, Spp1, Klhdc3, Niban2, Plcl2, Gnl1, Socs5, Far2, Gpr183, Arhgap26, Rgs1,
Hyou1, Klhl6, Clcn3, Myl12a, Ankrd28, Serpinf1, Fndc3a, Msh2, Fes, Tshz1, Mc1r, Tes, Cask, Cnpy3, Acss2, H2-Q4, Chd3, Gpr34, Rin3, Sec24d, St3gal2, Hk2, Bhlhe40, Tmt1a, Mlxip,
Tyrobp, Epx, Trip10, Rexo5, Stim2, Nhsl2, Spns3, Serp1, Trabd, Trgc1, Il6, Ptprc, Acsl1, Abca2, Trbv12-2, Ggt7, Rinl, Arap3, Ocrl, Acin1, Anxa3, Ccl9, Pik3c2g, Heatr5b, Hsd3b7,
Rgl1, Calr, Taldo1, Gda, Trgc3, Pdia4, Fut8, Ift80, Ralbp1, Sema4a, Chst12, Sec23b, Cd84, Plekhh2, Mylk, Tbc1d19, Ifngr1, Mc5r, Mcf2l, Akna, Mia2, Csf2rb, Sgpl1, Slc38a6, Ube2f,
Csf1, Klrb1f, Trim2, Mob3a, Cd69, Man1a, Cystm1, Pkd1l3, Tmem154, Sympk, Pik3cg, RP23-281F13.1, Ntng2, Ctsc, Dhx16, Dmtf1, Fut7, Tnfrsf26, Niban1, Clnk, Atp8b4, Ceacam1, Tbc1d2b, Ddb1, Xpo5,
Shank2, Runx2, Tst, Plac8, Nin, Atg12, Serpinb1a, Ap3s1, Anxa1, Hipk2, Mllt1, Casp4, Ptgr3, Cpa3, Rasgrp2, Ift57, Fam20a, Slfn2, Pla2g5, Skic2, Zfp560, Asph, Arsb, Flnb, Mlycd,
Gapt, Csgalnact2, Dstn, B3gnt7, Xbp1, Dpcd, Ern1, Dvl2, Edem2, Hdac7, Cdh24, Psmb9, Lgr4, Padi2, Chst11, P2ry1, Hsbp1, Furin, Trgc2, Smurf1, Lmo4, Gria3, Gvin2, Gvin-ps6, Trim39

Down-regulated or lower (250):
Ccnb2, Ssx2ip, Ddit4, Bmal1, Epha8, Tgm2, Atp1b3, Axl, Oas2, B4galnt4, Susd6, Tnni1, Mpo, Nol4l, Mfsd2b, Ccnb1, Adgrg5, Spata13, Vps37b, Hbb-bs, Ccng1, Tnfaip2, Paox, Dcaf6, Cdc20,
Celsr2, Htra2, Fgf23, Slc19a2, Sod1, Mrps26, Dennd5b, 2610528J11Rik, Psrc1, Bax, Cdc25b, Septin2, Rnf213, Cdkn1a, Trp53inp1, Plag1, Myo1g, Ptpn14, Phlda3, Havcr2, Ifitm2, Chd5, Pdha1, Sh2d3c, Bcor,
Hdhd2, Pdxk, H1f0, Trf, Cpne5, Ier2, Rasa3, Hbb-bt, Hba-a1, Knstrn, Cenpf, Tmem184a, Grap2, Plin2, Kif23, Gmfg, Gcsam, Urod, Vcl, Dnhd1, Rap1gap2, Itgal, Abcb1b, H3f3b, Wdfy3,
Rev1, Alx3, Tfrc, Ccdc102a, Septin8, Gna15, Ndrg3, Tob1, Syne3, Bbc3, Gclm, Vim, Nek2, Slco4a1, Itgb3, Adgrg1, Tgfb1, F11r, Nr3c1, Gtse1, Snap47, Cln6, Vamp8, Eng, Mtcl2,
Nadk2, Irag1, Sik1, Htra3, Mpl, Retsat, Narf, Gm8011, Cd3g, Lbr, Slc41a3, Mki67, Trim66, Fam78a, Hif3a, Skil, Tmem131, Dok2, Mvd, Atp9a, Aspm, Ptp4a3, Sfmbt1, Wdr25, Tns2,
Bahcc1, Thbs3, Rnf141, Lgals1, Lsm4, Cenpe, Ctla2a, Agpat3, Mycn, Yod1, Blvrb, Ak1, Kif20a, Atf5, Hmmr, Gm2830, Sla2, Ssbp3, Alad, Sell, Rhd, Msh5, Pif1, F10, Myof,
Casz1, Fhip1a, Myct1, Pabpc4, Mpc2, Dglucy, Nt5c2, Vmn2r96, Cct4, Oasl1, Kalrn, Tspan32, Arhgap19, Zmat3, Lmna, Itga6, Gzmc, Katnb1, Fth1, Bmp2k, Rab13, Slc71a2, Atp13a2, Nap1l1, Il18rap,
Por, Fads1, Pola1, Ect2, Tmem40, Ptprcap, Jak3, Kif15, Glrp1, Hba-a2, Adamtsl5, Rap1b, Prdm11, Rap2a, Rps2-ps10, Chchd7, Racgap1, Ptprf, Ipo5, Pdcd6ip, Def6, Ampd3, Neurl3, Treml1, Ifitm3,
Kcnq2, Hemgn, F5, Nudt3, Arl4d, Spta1, Tns1, Dars2, Vamp5, Lad1, Trappc9, Ripor3, Zfpm1, Ffar2, E2f2, Cpt1a, Hmgb3, Capn3, Podnl1, Armcx4, Dync2i1, H6pd, Usp24, Pdzd2, Rims3,
Cip2a, Ptgs1, Ptov1, Ninj1, Pabir2, Col11a2, Zfas1, Ncapg2, Abca7, Mfsd12, Dmpk, Aif1l, Adcy7, Tet3, Bsn, Wfikkn2, Ahnak, Xrcc1, Churc1, Ifitm1, Dusp6, Ncoa2, Ier5, Cic, Snx30
